Set: Dapagliflozin ((2S)-1,2-propanediol, hydrate)_LOX-IMVI
Species: Homo sapiens
Database: Harmonizome dataset Tahoe Therapeutics Tahoe 100M Perturbation Atlas
Description: Dapagliflozin ((2S)-1,2-propanediol, hydrate) perturbation in LOX-IMVI cell line (Tahoe Therapeutics)
Set type: drug perturbation
Association: gene-drug perturbation associations by differential expression of gene following drug perturbation
Measurement: gene expression by RNA-seq

Increased expression (100):
- RPS18 (ribosomal protein S18)
- PCBP2 (poly(rC) binding protein 2)
- NPM1 (nucleophosmin 1)
- HSP90AB1 (heat shock protein 90 alpha family class B member 1)
- KDM3A (lysine demethylase 3A)
- LSAMP (limbic system associated membrane protein)
- PPP1R15A (protein phosphatase 1 regulatory subunit 15A)
- CD109 (CD109 molecule)
- MYH9 (myosin heavy chain 9)
- PGK1 (phosphoglycerate kinase 1)
- APP (amyloid beta precursor protein)
- ATP13A3 (ATPase 13A3)
- HIPK2 (homeodomain interacting protein kinase 2)
- ITGB1 (integrin subunit beta 1)
- RPL3 (ribosomal protein L3)
- SMAD3 (SMAD family member 3)
- EEF2 (eukaryotic translation elongation factor 2)
- UGCG (UDP-glucose ceramide glucosyltransferase)
- EPB41L2 (erythrocyte membrane protein band 4.1 like 2)
- NUP58 (nucleoporin 58)
- FN1 (fibronectin 1)
- HNRNPA1 (heterogeneous nuclear ribonucleoprotein A1)
- RPS3 (ribosomal protein S3)
- TRIO (trio Rho guanine nucleotide exchange factor)
- LPP (LIM domain containing preferred translocation partner in lipoma)
- EEF1A1 (eukaryotic translation elongation factor 1 alpha 1)
- NAMPT (nicotinamide phosphoribosyltransferase)
- KLF7 (KLF transcription factor 7)
- RPS12 (ribosomal protein S12)
- PLEC (plectin)
- HOOK2 (hook microtubule tethering protein 2)
- FRMD6 (FERM domain containing 6)
- PICALM (phosphatidylinositol binding clathrin assembly protein)
- HMGA1 (high mobility group AT-hook 1)
- HNRNPA2B1 (heterogeneous nuclear ribonucleoprotein A2/B1)
- PDE4D (phosphodiesterase 4D)
- TPM3 (tropomyosin 3)
- CTNNA1 (catenin alpha 1)
- SCD (stearoyl-CoA desaturase)
- PRRC2A (proline rich coiled-coil 2A)
- RPL12 (ribosomal protein L12)
- RPS2 (ribosomal protein S2)
- FLNA (filamin A)
- MYO10 (myosin X)
- RPS7 (ribosomal protein S7)
- HSPA8 (heat shock protein family A (Hsp70) member 8)
- NFATC2 (nuclear factor of activated T cells 2)
- KCNMA1 (potassium calcium-activated channel subfamily M alpha 1)
- HNRNPDL (heterogeneous nuclear ribonucleoprotein D like)
- PRRC2C (proline rich coiled-coil 2C)
- JARID2 (jumonji and AT-rich interaction domain containing 2)
- MYL6 (myosin light chain 6)
- ADAM19 (ADAM metallopeptidase domain 19)
- CDC50A (cell division cycle 50 P4-ATPase accessory subunit A)
- TNIP1 (TNFAIP3 interacting protein 1)
- VCL (vinculin)
- ACTN1 (actinin alpha 1)
- ETS1 (ETS proto-oncogene 1, transcription factor)
- EIF3E (eukaryotic translation initiation factor 3 subunit E)
- SLC2A1 (solute carrier family 2 member 1)
- CHST11 (carbohydrate sulfotransferase 11)
- PALM2AKAP2 (PALM2 and AKAP2 fusion)
- AHNAK (AHNAK nucleoprotein)
- MICAL2 (microtubule associated monooxygenase, calponin and LIM domain containing 2)
- BCAR3 (BCAR3 adaptor protein, NSP family member)
- AKAP12 (A-kinase anchoring protein 12)
- HNRNPU (heterogeneous nuclear ribonucleoprotein U)
- SRSF1 (serine and arginine rich splicing factor 1)
- CRIM1 (cysteine rich transmembrane BMP regulator 1)
- GNPDA1 (glucosamine-6-phosphate deaminase 1)
- DNAJC5 (DnaJ heat shock protein family (Hsp40) member C5)
- SFPQ (splicing factor proline and glutamine rich)
- CD59 (CD59 molecule (CD59 blood group))
- MAP4K4 (mitogen-activated protein kinase kinase kinase kinase 4)
- LOXL2 (lysyl oxidase like 2)
- RYBP (RING1 and YY1 binding protein)
- RAB8B (RAB8B, member RAS oncogene family)
- ADM (adrenomedullin)
- SERINC1 (serine incorporator 1)
- RBM4 (RNA binding motif protein 4)
- BAG6 (BAG cochaperone 6)
- DHX15 (DEAH-box helicase 15)
- MYO6 (myosin VI)
- CDK17 (cyclin dependent kinase 17)
- DHFR (dihydrofolate reductase)
- CTNNB1 (catenin beta 1)
- USP22 (ubiquitin specific peptidase 22)
- KDM6A (lysine demethylase 6A)
- CALR (calreticulin)
- RPS15A (ribosomal protein S15a)
- EIF4B (eukaryotic translation initiation factor 4B)
- NRP2 (neuropilin 2)
- FAT1 (FAT atypical cadherin 1)
- RNF145 (ring finger protein 145)
- EIF5 (eukaryotic translation initiation factor 5)
- FMNL2 (formin like 2)
- SLC2A3 (solute carrier family 2 member 3)
- MAP2K1 (mitogen-activated protein kinase kinase 1)
- RBM39 (RNA binding motif protein 39)
- SRSF5 (serine and arginine rich splicing factor 5)

Decreased expression (100):
- GAPDH (glyceraldehyde-3-phosphate dehydrogenase)
- VIM (vimentin)
- PABPC1 (poly(A) binding protein cytoplasmic 1)
- DTNA (dystrobrevin alpha)
- EFNA5 (ephrin A5)
- ACTG1 (actin gamma 1)
- RPS6 (ribosomal protein S6)
- MMP12 (matrix metallopeptidase 12)
- PLOD2 (procollagen-lysine,2-oxoglutarate 5-dioxygenase 2)
- ABL2 (ABL proto-oncogene 2, non-receptor tyrosine kinase)
- JMJD1C (jumonji domain containing 1C)
- DST (dystonin)
- PLEKHA5 (pleckstrin homology domain containing A5)
- LIMCH1 (LIM and calponin homology domains 1)
- KDM4C (lysine demethylase 4C)
- BPTF (bromodomain PHD finger transcription factor)
- SAMD3 (sterile alpha motif domain containing 3)
- ASH1L (ASH1 like histone lysine methyltransferase)
- VDAC1 (voltage dependent anion channel 1)
- TPT1 (tumor protein, translationally-controlled 1)
- USP34 (ubiquitin specific peptidase 34)
- MAP3K20 (mitogen-activated protein kinase kinase kinase 20)
- SLC38A2 (solute carrier family 38 member 2)
- BIRC6 (baculoviral IAP repeat containing 6)
- RBMS3 (RNA binding motif single stranded interacting protein 3)
- PTPRD (protein tyrosine phosphatase receptor type D)
- EGR1 (early growth response 1)
- ERBIN (erbb2 interacting protein)
- FTL (ferritin light chain)
- ACTR2 (actin related protein 2)
- ZCCHC7 (zinc finger CCHC-type containing 7)
- CALD1 (caldesmon 1)
- PHACTR1 (phosphatase and actin regulator 1)
- PBX3 (PBX homeobox 3)
- PDIA3 (protein disulfide isomerase family A member 3)
- ADAMTS6 (ADAM metallopeptidase with thrombospondin type 1 motif 6)
- RPL35A (ribosomal protein L35a)
- GPC6 (glypican 6)
- KPNB1 (karyopherin subunit beta 1)
- BLZF1 (basic leucine zipper nuclear factor 1)
- GBE1 (1,4-alpha-glucan branching enzyme 1)
- HERC4 (HECT and RLD domain containing E3 ubiquitin protein ligase 4)
- P4HB (prolyl 4-hydroxylase subunit beta)
- SSH2 (slingshot protein phosphatase 2)
- TOP2A (DNA topoisomerase II alpha)
- NABP1 (nucleic acid binding protein 1)
- ARPC2 (actin related protein 2/3 complex subunit 2)
- NF1 (neurofibromin 1)
- ERC1 (ELKS/RAB6-interacting/CAST family member 1)
- RFX7 (regulatory factor X7)
- RAB7A (RAB7A, member RAS oncogene family)
- NIPBL (NIPBL cohesin loading factor)
- PFN1 (profilin 1)
- HMGA2 (high mobility group AT-hook 2)
- SBF2 (SET binding factor 2)
- RPL8 (ribosomal protein L8)
- IGF2BP2 (insulin like growth factor 2 mRNA binding protein 2)
- ANKRD12 (ankyrin repeat domain 12)
- MSR1 (macrophage scavenger receptor 1)
- NBEAL1 (neurobeachin like 1)
- ZNF638 (zinc finger protein 638)
- PTCHD4 (patched domain containing 4)
- RAB3GAP1 (RAB3 GTPase activating protein catalytic subunit 1)
- ASAP1 (ArfGAP with SH3 domain, ankyrin repeat and PH domain 1)
- RPS25 (ribosomal protein S25)
- PARD3 (par-3 family cell polarity regulator)
- TAS2R14 (taste 2 receptor member 14)
- FBXO11 (F-box protein 11)
- SLC8A1 (solute carrier family 8 member A1)
- PIBF1 (progesterone immunomodulatory binding factor 1)
- PTK2 (protein tyrosine kinase 2)
- ARHGAP32 (Rho GTPase activating protein 32)
- VPS13B (vacuolar protein sorting 13 homolog B)
- ANK3 (ankyrin 3)
- RPS24 (ribosomal protein S24)
- SMURF2 (SMAD specific E3 ubiquitin protein ligase 2)
- EIF4G3 (eukaryotic translation initiation factor 4 gamma 3)
- RTN4 (reticulon 4)
- MAP1LC3B (microtubule associated protein 1 light chain 3 beta)
- TMSB10 (thymosin beta 10)
- ASCC3 (activating signal cointegrator 1 complex subunit 3)
- RAB10 (RAB10, member RAS oncogene family)
- RPLP2 (ribosomal protein lateral stalk subunit P2)
- KPNA4 (karyopherin subunit alpha 4)
- PNRC1 (proline rich nuclear receptor coactivator 1)
- SIPA1L3 (signal induced proliferation associated 1 like 3)
- FAF1 (Fas associated factor 1)
- NFAT5 (nuclear factor of activated T cells 5)
- GPHN (gephyrin)
- KDM2A (lysine demethylase 2A)
- RIMS2 (regulating synaptic membrane exocytosis 2)
- ZNF207 (zinc finger protein 207)
- BRWD1 (bromodomain and WD repeat domain containing 1)
- MLLT3 (MLLT3 super elongation complex subunit)
- TMEM87A (transmembrane protein 87A)
- ARID4B (AT-rich interaction domain 4B)
- INTS6 (integrator complex subunit 6)
- IMMP2L (inner mitochondrial membrane peptidase subunit 2)
- ANKRD28 (ankyrin repeat domain 28)
- MAP4K3 (mitogen-activated protein kinase kinase kinase kinase 3)
